Gene set: BRD-K33864865_-666_MCF7_6.0_h_10.0_um
Species: Homo sapiens
Database: Harmonizome dataset LINCS L1000 CMAP Signatures of Differentially Expressed Genes for Small Molecules
Set type: small molecule perturbation
Association: gene-small molecule associations by differential expression of gene following small molecule perturbation
Measurement: gene expression by L1000 assay

Increased expression (45):
IFRD1 TMEM134 PDE4B JUNB CD24 COTL1 CD9 S100P ACTN1 PGAP6 HLA-B CXCL1 NIBAN1 WSB1 FLNA EGR3 SRGN ZFP36L2 NPY SEL1L3 MAGED1 GPI CITED2 EMP1 KRT81
1060P11.3 AMDHD2 LTF ASNS RNF167 DUSP6 ATP6V0E2 RPS6KA1 H1-0 CLDN3 SAT1 UCP2 MAPKAPK5 DDIT4 DUSP4 IKBKE CORO1A FABP4 CHAC1 H1-10

Decreased expression (25):
- AMFR (autocrine motility factor receptor)
- ATF5 (activating transcription factor 5)
- BCL2 (BCL2 apoptosis regulator)
- BST2 (bone marrow stromal cell antigen 2)
- CD93 (CD93 molecule)
- CDCA4 (cell division cycle associated 4)
- CES1 (carboxylesterase 1)
- CYP2C8 (cytochrome P450 family 2 subfamily C member 8)
- DDX17 (DEAD-box helicase 17)
- FXYD6 (FXYD domain containing ion transport regulator 6)
- GPNMB (glycoprotein nmb)
- HLA-DQA1 (major histocompatibility complex, class II, DQ alpha 1)
- HLA-DQB1 (major histocompatibility complex, class II, DQ beta 1)
- HMGCR (3-hydroxy-3-methylglutaryl-CoA reductase)
- HSPB8 (heat shock protein family B (small) member 8)
- INSIG1 (insulin induced gene 1)
- JPT1 (Jupiter microtubule associated homolog 1)
- LDLR (low density lipoprotein receptor)
- MATN2 (matrilin 2)
- NR2F2 (nuclear receptor subfamily 2 group F member 2)
- PEG3 (paternally expressed 3)
- SLC30A1 (solute carrier family 30 member 1)
- SMC4 (structural maintenance of chromosomes 4)
- STS (steroid sulfatase)
- SUMO2 (small ubiquitin like modifier 2)
